Organism: Homo sapiens
Source: Enrichr library LINCS L1000 Chem Pert
Set type: genes differentially expressed after treatment with a drug or compound
Resource: https://clue.io/

Up-regulated or higher (56):
- ACVR1 (activin A receptor type 1)
- ADD3 (adducin 3)
- AREG (amphiregulin)
- BEX4 (brain expressed X-linked 4)
- BST2 (bone marrow stromal cell antigen 2)
- CD99 (CD99 molecule (Xg blood group))
- CHAC1 (ChaC glutathione specific gamma-glutamylcyclotransferase 1)
- CITED2 (Cbp/p300 interacting transactivator with ED-rich tail 2)
- CPD (carboxypeptidase D)
- CREB1 (cAMP responsive element binding protein 1)
- CRIP1 (cysteine rich protein 1)
- CTSD (cathepsin D)
- CXADR (CXADR cell adhesion molecule)
- CXCL10 (C-X-C motif chemokine ligand 10)
- CXCL11 (C-X-C motif chemokine ligand 11)
- DDC (dopa decarboxylase)
- DDX17 (DEAD-box helicase 17)
- DPP4 (dipeptidyl peptidase 4)
- EAPP (E2F associated phosphoprotein)
- EPHX1 (epoxide hydrolase 1)
- EREG (epiregulin)
- FAM117A (family with sequence similarity 117 member A)
- FTH1 (ferritin heavy chain 1)
- FZD5 (frizzled class receptor 5)
- GPX4 (glutathione peroxidase 4)
- H1-2 (H1.2 linker histone, cluster member)
- HLA-DQA1 (major histocompatibility complex, class II, DQ alpha 1)
- ICAM1 (intercellular adhesion molecule 1)
- IRS2 (insulin receptor substrate 2)
- KLF9 (KLF transcription factor 9)
- LAMP2 (lysosome associated membrane protein 2)
- LRIG1 (leucine rich repeats and immunoglobulin like domains 1)
- MAGEA3 (MAGE family member A3)
- MAGEA6 (MAGE family member A6)
- MYH10 (myosin heavy chain 10)
- NRIP1 (nuclear receptor interacting protein 1)
- OSMR (oncostatin M receptor)
- PDLIM5 (PDZ and LIM domain 5)
- PIK3R1 (phosphoinositide-3-kinase regulatory subunit 1)
- PLAAT3 (phospholipase A and acyltransferase 3)
- PLAAT4 (phospholipase A and acyltransferase 4)
- PLIN2 (perilipin 2)
- PLPP3 (phospholipid phosphatase 3)
- PXDN (peroxidasin)
- RAB4A (RAB4A, member RAS oncogene family)
- SGCB (sarcoglycan beta)
- SHC1 (SHC adaptor protein 1)
- SLC25A6 (solute carrier family 25 member 6)
- SPTSSA (serine palmitoyltransferase small subunit A)
- SULF1 (sulfatase 1)
- THBS1 (thrombospondin 1)
- TKT (transketolase)
- TMEM47 (transmembrane protein 47)
- TNFAIP2 (TNF alpha induced protein 2)
- TRAK2 (trafficking kinesin protein 2)
- XIST (X inactive specific transcript)

Down-regulated or lower (40):
- BLNK (B cell linker)
- TCN1 (transcobalamin 1)
- GPRC5A (G protein-coupled receptor class C group 5 member A)
- IRF8 (interferon regulatory factor 8)
- TPM4 (tropomyosin 4)
- PNP (purine nucleoside phosphorylase)
- COPS7A (COP9 signalosome subunit 7A)
- UGDH (UDP-glucose 6-dehydrogenase)
- NAV3 (neuron navigator 3)
- KRT5 (keratin 5)
- EMP1 (epithelial membrane protein 1)
- LTF (lactotransferrin)
- PTPRN2 (protein tyrosine phosphatase receptor type N2)
- CDC25B (cell division cycle 25B)
- EIF4G1 (eukaryotic translation initiation factor 4 gamma 1)
- MMP7 (matrix metallopeptidase 7)
- PRSS3 (serine protease 3)
- CDK4 (cyclin dependent kinase 4)
- HEY1 (hes related family bHLH transcription factor with YRPW motif 1)
- MTCL1 (microtubule crosslinking factor 1)
- DNMBP (dynamin binding protein)
- FOSL1 (FOS like 1, AP-1 transcription factor subunit)
- RUFY3 (RUN and FYVE domain containing 3)
- CALM1 (calmodulin 1)
- PPIC (peptidylprolyl isomerase C)
- FCGR1BP (Fc gamma receptor Ib, pseudogene)
- CDC20 (cell division cycle 20)
- RAD23B (RAD23 nucleotide excision repair protein B)
- PLTP (phospholipid transfer protein)
- CORO1A (coronin 1A)
- PKP1 (plakophilin 1)
- S100P (S100 calcium binding protein P)
- NFIB (nuclear factor I B)
- IGFBP3 (insulin like growth factor binding protein 3)
- PDLIM1 (PDZ and LIM domain 1)
- UBE2S (ubiquitin conjugating enzyme E2 S)
- ZNF274 (zinc finger protein 274)
- SLCO4A1 (solute carrier organic anion transporter family member 4A1)
- CXCL14 (C-X-C motif chemokine ligand 14)
- KRT6B (keratin 6B)

Gene list: LJP007 HCC515 24H-NVP-TAE226-0.12
